Organism: Mus musculus
Source: BioGRID ORCS
Library: mTKO (mouseTKO) (CRISPRn, knockout, Cas9)
Format: Pool, negative selection
Genes scored: 19466
Analysis: BAGEL
Hit criterion: Score.1 (Bayes Factor) > 5.0
Study: Lawson KA (2020), PMID 32968282

Hits (1912):
Atad3a, Rack1, U2af1, Eef1a1, Supt16, Pcid2, Cse1l, Nol11, Tubb5, Yars2, Gtpbp4, Ftsj3, Wdr73, Dkc1, Tamm41, Rngtt, Tubg1, Zfp407, Banf1, Atp6v1e1, Cct3, Psma6, Rpl13, Gpn3, Rpl8,
Ncbp2, Rabggtb, Smu1, Aars1, Bub1b, Phf5a, Psmb6, Iscu, Nle1, Thg1l, Cenpm, Aldoa, Wdr7, Isy1, Eif6, Xab2, Nip7, Cct7, Snrpg, Dohh, Top3a, Isg20l2, Utp4, Ruvbl1, Cct4,
Prelid1, Pcna, Psmb4, Dhdds, Ppat, Exosc4, Dbr1, Chek1, Polr3h, Rps3, Tsen54, Pyroxd1, Prc1, Polr2l, Rfc5, Psma5, Emg1, Atp6v0c, Nudt21, Tsg101, Birc5, Ears2, Letm1, Rpl11, Dtymk,
Rps5, Erh, Rcl1, Pfn1, Txnl4a, Rad9a, Pold3, Ciao2b, Mvd, Pelo, Anapc1, Sod2, Dctn6, Rac1, Naa15, Utp23, Cdk1, Prmt5, Topbp1, Cenpn, Tcp1, Alg2, Uba1, Eif5, Ubtf,
Pafah1b1, Polr3c, Efl1, Ssu72, Haus1, Qars1, Smc4, Wdr33, Atp1a1, Vcp, Atp2a2, Psmc5, Dync1h1, Supv3l1, Actr10, Psma7, Spc24, Ppan, Nol9, Rbx1, Paics, Hars1, Luc7l3, Ruvbl2, Rpsa,
Sf3a2, Nedd8, Oip5, Ppp4c, Psma2, Rpia, Imp3, Ercc2, Ggps1, Etf1, Psmb7, Ppil4, Ran, Ddx10, Txnl4b, Psmg4, Adsl, Rps16, Polr1d, Dhx33, Fcf1, Psmb5, Tut1, Polr2h, Lrr1,
Rpa1, Psma3, Kif4, Ubl5, Exosc5, Spc25, Ube2i, Psma4, Mrps21, Cpsf1, Mad2l1, Psmb2, Aurkb, Prmt1, Racgap1, Hspd1, Fen1, Cenpp, Gpn1, Mre11a, Magoh, Dars2, Zbtb8os, Eif4a1, Cct8,
Tsr2, Dmxl1, Rpl23, Snapc5, Eif3i, Gtf2h2, Cct2, Rpl10, Atp6v1g1, Fbl, Eif2b2, Krr1, Cdk7, Bub3, Nol10, Snrnp200, Polr3b, Bcs1l, Cars2, Eif2s1, Rps14, Cenpo, Dnm2, Brf1, Top2a,
Clp1, Gmppb, Tfrc, Gtf2h3, Pwp2, Rangap1, Cdipt, Ss18l2, Eif5a, Ccnk, Trappc5, Psmd6, Mybbp1a, Rfc3, Prpf38b, Hmgcs1, Atp6v1b2, Ube2n, Anapc11, Exosc7, Polr3a, Pes1, Heatr1, Pnpt1, Rnasek,
Hnrnpu, Cfap298, Mettl16, Ddx20, Mms19, Nup205, Armc7, Wdr18, Tango6, Hus1, Ddx54, Actr6, Vps25, Mrpl37, Hars2, Rpain, Polr2c, Psmb1, Pgk1, Actl6a, Ddx47, Cct5, Ufd1, Nrf1, Eif2b3,
Wars2, Skic8, Hspa9, Tma16, Ddx49, Rps11, Exosc2, Rpl7a, Lage3, Rps20, Cdc16, Sacm1l, Nubp1, Srsf1, Utp6, Snrnp25, Copz1, Yars1, Ahcy, Polg2, Dhx15, Ncapd2, Polr1g, Sars1, Dhx9,
Rbm22, Rpl4, Toe1, Alg1, Ddx55, Psma1, Mars1, Mrpl17, Dolk, Smc3, Oxsm, Slc35b1, Gins3, Iars1, Ndrg3, Eif2s3x, Wdr5, Mthfd1, Dph6, Lonp1, Ndor1, Rps13, Polr1c, Mrpl20, Mcrs1,
Tbcb, Polr1b, Rcc1, Mettl1, Tfb1m, Atp6v1a, Ncbp1, Rae1, Coasy, Psmc6, Nat10, Tti2, Hyou1, Pop4, Chordc1, Kat8, Hcfc1, Bms1, Phb2, Gart, Copg1, Numa1, Dcaf1, Atp6v0d1, Hnrnpk,
Mettl14, Smc6, Prim2, Slc7a5, Dhfr, Nol6, Mcm6, Chaf1b, Polr1a, Rfc2, Pak1ip1, Nars2, Mtrex, Slc25a3, Ppp2ca, Cstf1, Pggt1b, Kdsr, Bud31, Utp15, Rrp36, Cenpw, Sf3a3, Lsm2, Shq1,
Dtl, Mecr, Eef2, Rpl10a, Dut, Naa20, Psmg3, Rpp30, Psmd3, Haus5, Ppa1, Psmd1, Slc3a2, Ddx19a, Pnkp, Atic, Cdc45, Hnrnpl, Tpi1, Seh1l, Knl1, Rpl19, Bud23, Trmt10c, Phb1,
Cdc73, Trmt112, Wdr74, Ddx59, Zmat5, LTO1, Snrpd2, Ngdn, Lipt2, Las1l, Gins4, Ccnb1, Romo1, Tonsl, Pole2, Thoc3, Trmu, Naca, Napa, Urod, Pomp, Eif3g, Snupn, Cpsf6, Nop58,
Gatb, Trappc11, Kars1, Mrpl57, Guk1, Kpnb1, Cox4i1, Wdr75, Copb2, Wdr43, Hsd17b10, Eftud2, Snrpd3, Pars2, Ints11, Pgd, Chmp4b, Rps19, Gmps, Gfpt1, Snrpe, Rpl18a, Qrsl1, Dctn5, Mcm7,
Pdcd11, Xrn2, Sf3b5, Gtf2b, Fars2, Smc2, Mcm3, Vhl, Ybey, Ddx1, Tsr1, Ctr9, Umps, Mcm5, Mis18a, Mtor, Tbcd, Prpf38a, Nubp2, Psmc4, Myc, Sdad1, Sepsecs, Actb, Rpl13a,
Itgav, Tbl3, Lipt1, Ogdh, Prorp, Rad51, Gins2, Copa, Psmc3, Pno1, Sod1, Wdr1, Psmg2, Cenatac, Tbca, Mak16, Rnmt, Pfas, Cnot3, Atp5f1a, Ddx18, Hdac3, Smc1a, Mtg2, Cenpi,
Nup43, Prpf19, Psmd12, Bysl, Fh1, Tln1, Mtpap, Sf1, Uba2, Eif3f, Msto1, Abce1, Rpl7l1, Ctdp1, Sec61a1, Hscb, Trmt61a, Ldha, Smc5, Yae1d1, Strip1, Gemin4, Tyms, Scap, Wdr12,
Naa25, Rad1, Ctcf, Mphosph10, Psmd13, Polr2i, Mepce, Nsmce1, Slc7a6, Wdr82, Dars1, Cdin1, Farsa, Terf1, Cops3, Rpp21, Rad17, Nup93, Stx5a, Cinp, Ttc1, Arfrp1, Aars2, Mrpl35, Dnm1l,
Impdh2, Ap2s1, Aqr, Pmpcb, Mrpl12, Glrx5, Ciao1, Nsf, Kif23, Pdcd6ip, Eif1ad, Rpl24, Gnb1l, Cdk9, Bard1, Rsl24d1, Triap1, Mrpl4, Osgep, Ap2m1, Trmt6, Pelp1, Samm50, Arl2, Dnaaf10,
Sbds, Rpe, Eif3m, Exosc8, Nsmce3, Prpf8, Mrps30, Nars1, Plk1, Ppwd1, Wdr36, Bccip, Ercc3, Nus1, Atp6v0b, Thoc1, Tsen2, Sys1, Myh9, Rps7, Mvk, Tcof1, Dnaja3, Wdr3, Rtcb,
Dis3, Rfk, Ndufb9, Polr2e, Exosc9, Rpa3, Hspa5, Gapdh, Vars2, Farsb, Terf2, Ndc80, Trmt5, Spcs3, Zwilch, Psmd11, Gpn2, Uri1, Mrps11, Gtf2a2, Uso1, Pdcd7, Psmc1, Mms22l, Tubgcp4,
Nup85, Csnk2b, Haus7, Eif3b, Ykt6, Srbd1, Taf1c, Pwp1, Ipo11, Gemin6, Cpsf2, Rrm1, Ahctf1, Pgs1, Ppil2, Itgb3, Sae1, Nelfb, Preb, Mrps25, Eral1, Slc25a26, Ciao3, Grpel1, Yrdc,
Sfi1, Nop2, Prelid3b, Cox20, Rps2, Ptpa, Dclre1b, Wdr55, Rpl27, Ptpn11, Pop7, Rrn3, Trappc1, Kntc1, Rrp7a, Lsm3, Gpx4, Dpagt1, Lsm7, Timm44, Clns1a, Exosc3, Sart3, Nfs1, Xpo1,
Snrpd1, Arcn1, Rpp38, Nmd3, Yju2, Lsm10, Gtf2h1, Smarca5, Nifk, Dhps, Hemk2, Psmb3, Mcm2, Dctn4, Tubgcp2, Gars1, Mrto4, Rpl14, Tmx2, Orc5, Exoc3, Rpp40, Npat, Polr2g, Thap12,
Iars2, Dnaaf5, Ttc27, Tars2, Tomm40, Rpl35a, Atp5f1b, Tufm, Cltc, Slc7a1, Rpn1, Slc16a1, Aasdhppt, Prpf4, Kansl1, Pmm2, Lars1, Mrps2, Gins1, Nup160, Cdc26, Prim1, Atr, Sdha, Naa50,
Isca2, Snapc3, Cyc1, Tmem258, Psmd4, Adat3, Wars1, U2af2, Adat2, Dph5, Sf3b4, Cmas, Parn, Aurka, Sap30bp, Taf5, Mrpl44, Atp2b1, Pgam1, Polg, Cpsf3, Cenpu, Thoc2, Rcc1l, Dsn1,
Rps25, Ttc4, Sec13, Timeless, Pstk, Incenp, Pold2, Wee1, Uba3, Ipo13, Pmf1, Chmp6, Rbm25, Eif3c, Fpgs, Elac2, Srp9, Sec22b, Dap3, Fau, Rps9, Tex10, Mars2, Mrpl43, Mrps27,
Ecd, Imp4, Ints4, Cdc27, Igbp1, Nsl1, Espl1, Gps1, Srp14, Abcb7, Utp18, Cap1, Virma, Crnkl1, Afg2a, Rps21, Nuf2, G6pdx, Abt1, Psmd14, Haus4, Rpf2, Taf1a, Utp20, Wdr83,
Dcaf13, Dlst, Atp5f1d, Anapc4, Gnl3, Rtf2, Hinfp, Scfd1, Mcm4, Rfc4, Cenpl, Mrpl48, Rsl1d1, Ankle2, Mis18bp1, Tbce, Eefsec, Mastl, Orc4, Rpf1, Eif4e, Cebpz, Prpf6, Ect2, Wdr77,
Nhp2, Mrpl23, Gspt1, Derl1, Mrpl27, Kif20a, Cad, Lars2, Sephs2, Med11, Rps29, Gnl2, Trnt1, Cenpa, Trappc4, Uqcrc2, Ltv1, Snrpb, Ddx28, Rpl27a, Rbbp4, Brf2, Sf3b6, Mrpl39, Ak2,
Nop9, Nploc4, Mrpl47, Prpf31, Fntb, Cdc123, Ccnh, Lsm4, Mrps12, Ddb1, Ythdc1, Dhx35, Lin52, Cops4, Eif2b1, Rps28, Ak6, Mis12, Ska2, Eif3d, Mrpl38, Uhrf1, Coa7, Cul2, Rbbp5,
Cops6, Polr1f, Supt5, Ints14, Ppp1cb, Wdr25, Polr2f, Dnajc17, Ppp1r8, Psmd8, Taf2, Mrpl13, Rab7, Snrnp27, Ssrp1, Rnaseh1, Snrpa1, Upf1, Eif4a3, Paf1, Thap11, Rpl31, Txn1, Dhodh, Cdc5l,
Cenpk, Ttf1, Traip, Nxf1, Haus2, Dynlrb1, Dmap1, Gpi1, Pfdn2, Strap, Lsm8, Pi4ka, Mrps18b, Get3, Smg5, Taf13, Lamtor2, Vrk1, Tefm, Dld, Mrps15, Ddx52, Sympk, Slc35a1, Rps15a,
Kri1, Mphosph6, Ndufab1, Eif2s2, Haus6, Hjurp, Slu7, Dimt1, Alg14, Ncaph, Cnot10, Pkm, Dnlz, Rrp1, Suds3, Sdhb, Vps13d, Ddx11, Slc2a1, Uxt, Cdca8, Npm1, Rpl37a, Nae1, Mrpl46,
Srrm1, Uqcc1, Bub1, Mtg1, Psmd7, Ctnnbl1, Slc38a2, Anapc10, Zpr1, Rrm2, Fsaf1, Ptcd3, Gtf3c5, Tinf2, Cdc37, Mrpl42, Rnf20, Sf3a1, Cops2, Timm50, Ndufs2, Gbf1, Eef1e1, Pmvk, Pola2,
Osbp, Mcat, Nfyc, Ncapg, Tnpo3, Capzb, Polr1e, Yeats4, Metap1, Rps4x, Rpl12, Dctn2, Supt4a, Cmpk1, Rbbp6, Urb1, Pole, Nudcd3, Rpl23a, Rad50, Sem1, Elp4, Ndufa1, Dnttip2, Crls1,
Dhx8, Mrps5, Tars1, Lias, Mrps14, Top1, Rps12, Donson, Pam16, Vmp1, Plrg1, Mcph1, Zcchc9, Atp6v1f, Ssbp1, Atp5po, Ccdc86, Mtr, Snrnp70, Pfdn5, Eif2b5, Mogs, Wnk1, Mrpl51, Ddx21,
Gfm2, Pold1, Mrpl45, Polrmt, Rrp12, Snrpf, Naf1, Sde2, Utp3, Cstf3, Rps26, Haus3, Rars1, Rnf40, Dr1, Xrcc3, Tardbp, Lsm5, Srp72, Elp2, Mat2a, H2az1, Stil, Nup214, Rnf113a1,
Ddx24, Fnta, Taf1b, Trappc8, Ndufb11, Cenph, Nsmce2, Rpl38, Tprkb, Polr2d, Mrpl15, Gfm1, Psmd2, Mob4, Sf3b3, Rpap2, Hbs1l, Vps35, Hypk, Ttk, Ddx6, Kif18b, 43715, Wrap53, Ebna1bp2,
Ppie, Pdrg1, Pik3ca, Eno1, Ddx41, Skp1, Recql4, Cemip2, Aamp, Iba57, Ints3, Brix1, Ska1, Copb1, Rpl28, Mrpl11, Mdn1, Med20, Snf8, Thoc5, Mrpl41, Nob1, Ndufs8, Elp6, Ints1,
Nucleolin, Nop10, Polr3e, Ddx3x, Dhx36, Actr2, Atp6v0e, Get1, Acaca, Grb2, Usp39, Polr1h, Med22, Atp5pb, Mrpl21, Dhx37, Lsg1, Mrps6, Trappc3, Kin, Nelfcd, Csnk1a1, Emc3, Rft1, Mrpl34,
Rpa2, Hsp90b1, Slc4a7, Sco1, Mrps22, Polr3k, Fdx2, Slc25a19, Nup88, Ccnq, Cars1, Mrpl49, Rtraf, Snip1, Arpc4, Mterf3, Uqcrfs1, Ptcd1, Tfdp1, Cox16, Ckap5, Ddost, Utp11, E4f1, Sf3b2,
Nelfa, Polr3f, Mrpl53, Polr2j, Tada2a, Rpl17, Gcn1, Trub2, Gnl3l, Mipep, Esco2, Mrpl19, Uqcrq, Sbno1, Dnajc13, Rabggta, Arih1, Ndufa13, Snrpa, Dna2, Cfdp1, Ppp1r7, Fermt2, Kif11, Coq4,
Slc25a51, Orc1, Srcap, Noc3l, Rps8, Ipo7, Snw1, Mbtps1, Cops5, Nudc, Fbxo5, Nrbp1, Tsen15, Rbm39, Rpl7, Atp6ap2, Fdxr, Nop53, Rnaseh2b, Psmg1, Psmc2, Timm22, Sdhd, Ddx56, Cdc6,
Fxn, Sap130, Atpaf2, Acd, Skic2, Smndc1, Rpp14, Pmpca, Usp5, Ccnd1, Cdk12, Rbm14, Cdc23, Mrps24, Mrpl18, Cmtr1, Med14, Ndufa2, Nol7, Gtf3c1, Aagab, Srp68, Pik3r4, Zwint, Dad1,
Puf60, Pdss1, Timm13, Mettl3, Bora, Ints8, Grwd1, Tiprl, Ier3ip1, Ints13, Snapc4, Med8, Rps17, Nsmce4a, Ddx51, Zfp207, Mrps16, Ik, Hccs, Gtf3c3, Mrpl24, Rplp1, Rad51c, Kif14, Mtrr,
Rpn2, Ints9, Znhit6, Cog5, Bop1, Arhgef7, Yipf5, Atp6v1h, Rbmx2, Vma22, Ppa2, Mrpl3, Glrx3, Kansl3, Alg11, Taf6, Mrpl40, Rpl30, C1d, Cox6c, Acly, Ncaph2, Eef1g, Usp36, Ndufv1,
Ints2, Taf12, Phax, Rtf1, Cep55, Ticrr, Atp6v1c1, Orc6, Dctn3, Kansl2, Mtrf1l, Nedd1, Nop14, Tbp, Mrpl52, Aifm1, Pprc1, Lyrm4, Lcmt1, Ndufaf5, Cenpe, Pkn2, Ugp2, Gna13, Supt6,
Vars1, Zbtb11, Isca1, Taf10, Ccna2, Spcs2, Arf1, Ranbp2, Zrsr2, Nbn, Gtf3c4, Bap1, Wbp11, Sfpq, Mocs3, Pkmyt1, Med31, Rbm19, Med26, Twnk, Ndufs1, Atp6v1d, Ppp1r10, Zfp830, Ndufaf7,
Metap2, Slc25a37, Atp6ap1, Exoc4, Mrpl50, Sars2, Mybl2, Cactin, Srsf2, Mrps7, Ash2l, Surf6, Ogt, Spring1, Mrps34, Dync1i2, Nup107, Snrnp48, Mrpl28, Ska3, Sp140l2, Mrpl54, Lin9, Ccne2, Rptor,
Coa6, Cox10, Pgm3, Ctps1, Chmp3, Slc25a32, Tomm70a, Med27, Lamtor1, Eif2b4, Noc2l, Gtf2e2, Rprd1b, Naa10, Zfp622, Cox5a, Cds2, Fam32a, Nolc1, Mrpl55, Sp3, Rpl18, Pdcl, Rmi1, Nup155,
Mrpl36, Eapp, Bcas2, Pcbp1, Chmp2a, Atf7ip, Uqcr10, Taf11, Unc45a, Med17, Anapc2, Gtf2f2, Fam50a, Pop5, Chchd1, Dhx38, Tsfm, Ppp2r1a, Kat5, Gadd45gip1, Tti1, Pop1, Yeats2, Rad51d, Srp19,
Rpl34, Eprs1, Hsd17b12, Brca1, Vps72, Kdm8, Arl1, Snap23, Dctn1, Ric8a, Akirin2, Slc30a9, Urb2, Rnaseh2c, Fam98b, Spout1, Wdr4, Vps29, Nvl, Nom1, Anapc13, Tmem167, Caml, Coq6, Rhoa,
Prkrip1, Esf1, Hspa13, Nop16, Elob, Mrpl10, Foxm1, Frs2, Ints7, Med30, Cdc42, Mrps35, Rnaseh2a, Mrps9, Exosc1, Ndufs5, Btf3, Mrpl30, Nutf2, Brd1, Riok1, Lsm11, Slc7a6os, Alg6, Elp5,
Gpkow, Ndufs3, Dph2, Sdhc, Rad21, Nsa2, Tomm22, Cog6, Alyref, Exoc8, Coq8b, Nckap1, Pdss2, Mrpl2, Nup133, Srsf3, Kti12, Prkra, Sec63, Mtif2, Rpl32, Dusp12, Cox15, Cdan1, Wdr46,
Dnajc11, Cnot1, Aatf, Snrnp35, Pfdn6, Rpl26, Rps19bp1, Rps27, Zbtb35, Cfap20, Cox19, Rbm28, Nbas, Rbbp8, Rpusd4, Ndufaf3, Mtx2, Cog1, Ola1, Ndufs7, Ercc6l, Eif3e, Dpy30, Atp5me, Lamtor5,
Nsun4, Mims1, Ppcs, Rnf4, Max, Hmgcr, Idi1, Gar1, Cdc50a, Nubpl, Rtn4ip1, Mrps18a, Rragc, Mrps18c, Nfyb, Atm, Snu13, Dhx16, Acad9, Mrps28, Ipo9, Upf2, Med21, Rnpc3, Gcat,
Txn2, Zw10, Gosr2, Coa3, Nup153, Map3k7, Ddx27, Tgs1, Sprtn, Sephs1, Lamtor4, Znhit2, Dph1, Tsen34, Nrdc, Gabpa, Arf6, Ccnb2, Gtf3a, Atp5f1c, Ap1m1, Gak, Larp4, Cope, Fcho2,
Crcp, Gemin7, Leo1, Wdr48, Rars2, Rapgef1, Nop56, Ndufa10, Ppp2r3c, Exosc10, Atrip, Xpr1, Setdb1, Alg5, Banp, Tubd1, Wdr24, Ankrd11, Sp140l1, Cwc15, Shmt2, Mrpl16, Mid1, Zzz3, Uros,
Mrps33, Gemin2, Dnajc2, Taf7, Cwc25, Ptpn1, Rpl37, Sdhaf2, Pabpn1, Tmem41b, Atp5pf, Sugt1, Pola1, Pgls, Srfbp1, Fasn, Fastkd5, Serbp1, Dph3, Rps27a, Exoc2, Rpl5, Lmna, Taf3, Inpp5k,
Ice1, Exoc7, Spdl1, Bod1l, Mcmbp, Mfn1, Stip1, Tubgcp3, Ndufb5, Zmat2, Foxred1, Snapc1, Mtss1, Atp5mf, Rps15, Dolpp1, Phf23, Snrnp40, Telo2, Fignl1, Cnot11, Ndufa5, Tnpo1, Ndufa9, Dnajc8,
Lin54, Dgcr8, Rpap1, Cenpt, Ist1, Mrpl9, Mrps26, Aurkaip1, Ecsit, Vma12, Mios, Vps16, Ndufb8, Uqcc2, Rrs1, Larp1, Snrpc, Pabpc1, Dnajc9, Got2, Htatsf1, Coq3, Zc3h8, Gatc, Elp1,
Vps33a, Rpl35, Ywhae, Arglu1, Ngrn, Med6, Dbf4, Timm23, Zfat, Timmdc1, Rps18, Eny2, Rrp9, Tkt, Eif3l, Brd2, Immt, Nampt, Rab10, Ncapd3, Cyfip1, Ndufaf1, Fdps, Ikbkg, Cpsf4,
Mrpl32, Rraga, Setd1a, Mideas, H2ax, Gtf2h4, Znhit3, Utp14a, Slc35a2, Ppp1r11, Cog7, Rps3a1, Alg8, Nup62, Trit1, Uqcrc1, Mtx1, Urm1, Rgp1, Sf3b1, Sptlc2, Orc3, Ttc14, Snapc2, Sp1,
Ess2, Ndufb7, Rnf139, Ccdc174, Actr3, Qrich1, Ndufc2, Gnpnat1, Ptma, Tfam, Ndufaf4, Polr3d, Taf4, Ppp1r12a, Mthfd1l, Paxbp1, Mgat1, Tpt1, Eif3h, Cog3, Brd8, Coq7, Mtbp, Lig3, Gls,
Rmp24, Cycs, Rpap3, Rpl3, Wtap, Nfu1, Mrpl22, Rplp0, Rtel1, Card10, Chuk, Usp8, Hspa8, Rrp15, Pdhb, Noc4l, Ndufb2, Snrpb2, Mrpl14, Scyl1, Mrps10, Uqcrb, Dmac1, Med4, Syf2,
Ubr4, Mesd, Mrm2, Cept1, Katnb1, Ndufv2, Opa1, Dennd4c, Pak2, Ints5, Coa5, Hsp90ab1, Tra2b, Timm29, Efr3a, Cenpc1, Pitrm1, Dscc1, Atad5, Adss2, Haus8, Anapc5, Chchd4, Ikbkb, Exoc1,
Timm9, Cdca5, Pcf11, Wac, Mtch2, Med12, Eme1, Nufip1, Eif5b, Arpc2, Nkap, Smarcb1, Thoc7, Dda1, Nol12, Ppp1r35, Pus7, Cip2a, Rad54l2, Sp140, Ptbp1, Sec61b, Rbck1, Ccnf, Slc31a1,
Rbm42, Brca2, Cog4, Cdc20, Pabir1, Rint1, Pcyt1a, Dux, Hgs, Emc6, Oxa1l, Igf1r, Trpm7, Zfc3h1, Cox11, Sec16a, Gtse1, Ndufb6, Bcar1, Ndufa6, Xrcc2, Gm9887, Emc1, Asap1, Palb2,
Ndufb4, Mthfd2, Mterf4, Ppp1r15b, Flad1, Sumo2, Stx18, Micall1, Vps11, Cirsr, Ep400, Sox10, Ddx46, Mrpl33, Ing3, Rpl36a, Ankrd40, Ncapg2, Zfp998, Sbpl, Rap1b, Clptm1, Fbxw11, Atxn10, Lgals1,
Vps4b, Emc4, Rbm48, Fgfr2, Gpatch1, Yju2b, Skic3, Zhx1, Drap1, Elp3, Vps52, Cdk5rap2, Dhx30, Nadk2, Vps41, Ilf2, Ube4b, Pet100, H1f0, Pcnt, Asgr1, Blm, Gtf2f1, Ppp4r1, Gemin8,
Ddi2, Ccdc12, Hnrnpc, Matr3, Ubc, Gtf3c2, Gtpbp8, Brd4, Cops8, Cyb5r4, Ankrd17, Kidins220, Crk, Rev3l, Ino80c, Zcchc8, Noa1, Dmac2, Duxf3, Coq2, Vezt, Usp16, Arf4, Ddx42, Edrf1,
Timm10, Rps10, Anln, Parg, Tbc1d10a, Stxbp1, Pnn, Steep1, Kdelr3, Csk, Ndufa3, Tubb4b, Ndufb10, Vps39, Mdh2, Gng5, Coq5, Ppp6c, Taf8, Atp5pd, Pik3c3, Rnf31, Sack1h, Ddx39b, Pisd,
Meaf6, Msl1, Zfp623, Mnat1, Gcsh, Cdk11b, Mcm3ap, Hacd2, Phf12, Timm17a, Med10, Eloc

Screen: Cell-essential genes in 4T1
Cells: 4T1 (Breast Adenocarcinoma Cell Line)
Setup: Timecourse, 14 Days
Phenotype: cell proliferation
